Organism: Rattus norvegicus
Source: Enrichr library TG GATES 2020
Set type: genes differentially expressed in rat or human cells and tissues after a compound
Resource: https://toxico.nibiohn.go.jp/english/

Genes (27):
Akr1b15 Akr1c19 Bche C18h18orf54 Cdca2 Cdk14 Cds2 Crym Csgalnact1 Dscc1 Dusp6 Heatr1 Hycc2 Inmt Itga7 Lrrn4 Ly6al Rexo4 RT1-CE5 Saxo6 Spdl1 Spmip11 Tmcc2 Trmt61a Ubash3a
Ugt2b1 Uri1

Gene list: 3d GBC
